# Cooperative Nras Transformation Mek GSE96758 1

Organism: Mus musculus
Source: Enrichr library RNAseq Automatic GEO Signatures Mouse
Set type: genes differentially expressed between conditions of a GEO RNA-seq study

Up-regulated or higher (250):
Igtp, Mpzl3, Lsp1, Calcrl, Sft2d2, Amd-ps3, Klrk1, Gimap6, Kmo, Sting1, Lilra6, Ccr2, Cldn1, P2ry10b, Gm8929, Igll1, Shtn1, Gvin-ps6, Ctla2a, Gm5288, Il16, Cd226, Dpp4, Gucy2c, Apol7e,
Tjp1, H2-Aa, Slc46a3, Itch, Gpr82, Ablim1, Tlr3, Il10ra, Cxcr3, Ankfy1, Ccl3, Serpinb1a, Klrd1, Sash3, Cd244a, Spice1, Naga, Myo1f, Slc44a2, Cd74, BC016579, Plek, Gcnt2, H2-DMb2, Mcf2,
Aif1, 9930111J21Rik1, Fos, Iigp1c, Il1b, Gvin2, Hbp1, Cd209a, Dgki, Klf6, Icosl, Anxa2, Slc29a3, Gm5111, Pla2g15, Cd82, Atp7a, Flna, Phf11d, Niban1, Slamf8, Ahnak, Specc1, Nlrc5, I830077J02Rik,
Clec2i, Tlr12, Evl, Ciita, Tox, Sptbn1, Dynlt1b, H2-Oa, Gimap8, Copg2, Hrh2, Ptprc, Gprin3, Lgals3, GM14548, Clec9a, Jaml, Lat2, Peak1, Gpr35, Myadm, Trim16, Ppm1f, Btg2, Narf,
Tgtp1, Ctnna1, Zfp708, Pik3cg, Acvrl1, B3gnt5, Havcr2, Dock2, Tep1, Cnot1, Rag1, Cd163, Iqgap1, Tbc1d23, P2ry10, Cd7, Ifi205, Fcgrt, Ifi47, Tnf, Zfp143, Tmem71, Trat1, Klri2, Arhgap30,
Gcsam, Adgrg5, Hmg20a, Ms4a6b, Irgm2, H2-DMb1, RP23-92D22.3, Cpne3, Senp7, Evi2a, Zmym3, Themis2, Dglucy, Gprc5c, Tcn2, Coro7, Angpt1, Thbs2, Sla, Arhgef3, Stat1, Ptpro, Cttnbp2nl, Cd53, Gvin4,
Samsn1, Ubc, Tnfsf8, Pirb, Ccl4, Gm12185, Clec4e, S100a6, Nckap1l, Arhgap15, Gng2, Rassf4, Msn, Fcnb, Txndc16, Vwa5a, Btla, Lyst, Cd274, Amd2, Cyfip1, Atp10d, Id2, Tespa1, Cd22,
Cd48, Tgtp2, Zfp1003, Smcr8, Ptger2, Gbp2b, Gimap4, Gm5900, Fn1, Cd300lg, Pde4b, Slfn10, Sirpd, Septin9, Inpp5d, Sema3d, Wdfy4, Septin3, Prss30, Phf11a, Nkg7, Rnd3, Dynlt1c, Gm8891, Rgs1,
Marchf1, Cd44, Elf1, Myo3b, Pdgfrb, Cytip, Alpk1, Rgs2, Stx7, Nlrc3, Adgrg3, Upk1b, Itgb2, Tmem181b-ps, Sell, Gpr18, Ptpn6, Abcb1b, Tmcc3, Mc5r, Card6, Iigp1, Gm8924, Zfp36, Gsap,
Pld4, Nfam1, Lcp1, Tgif1, Ccl6, Sp140l2, Ppt1, Clec4b2, Anxa1, S100a4, Gvin1, Cfh, Gm8874, Samd9l, Itgax, Cysltr1, Col19a1, Irf5, Stard9, Gpr183, Cyp4b1, Rpl34-ps1, Hvcn1, Slc26a11, Slfn5

Down-regulated or lower (250):
2310061I04Rik, Abcg4, Abhd17a, Adamtsl5, Add2, Adprs, Aire, Ak4, Als2cl, Amacr, Ank1, Ankrd33b, Apoe, Arrdc4, Atad3a, Atp1a3, Atp1b2, Atp9a, Azin2, B4galnt4, Bace2, Bckdhb, Blvrb, C1qtnf12, Cacna1h,
Cacybp, Camkv, Camsap3, Caps2, Cbarp, Ccna2, Cd209f, Cd8b1, Chst1, Cldn13, Col1a2, Col4a2, Col5a1, Coprs, Coro2a, Coxfa4l3, Cpeb3, Creb3l2, Creb5, Creld2, D030056L22Rik, D930048N14Rik, Dcaf12l1, Ddi2, Derl1,
Derl3, Dhrs13, Dnajc3, Dok7, Ednra, Ehd1, Ehd4, Eif2b5, Eif3b, Elapor2, Ell2, Epcam, Epdr1, Epor, Ern1, Ets2, Fads3, Fam181b, Fbxo7, Fkbp4, Fosl1, Fut1, Fyb2, Gabra4, Gars1,
Gas6, Gbp10, Gbp11, Gbp6, Gm12183, Gm21769, Gm4202, Gm4459, Gm6576, Gm6900, Gm8818, Gm9013, Gorasp2, Gpc4, Grtp1, Gypa, H13, H2ac15, H2ac22, H4c17, Hba-a1, Hba-a2, Hbb-bs, Heatr3, Hgh1,
Hif3a, Hk3, Hmbs, Hmox1, Hpdl, Hpn, Hsph1, Htra3, Ide, Ighj4, Ighm, Ighv1-61, Ighv1-80, Igkc, Igkj1, Igkj2, Igkj4, Igkj5, Igkv4-55, Igkv4-57, Igkv4-59, Igkv4-91, Igkv6-17, Igkv9-120, Iglc1,
Iglc3, Iglv1, Ikzf3, Il10, Il20ra, Impdh2-ps, Jchain, Klf1, Klf11, Lhcgr, Lif, Lmna, Lmo2, Lmo7, Lrrn4, Lrp10, Lrrc59, Macrod2, Manf, Mapre3, Mboat2, Mcrip2, Mcu, Med26, Mef2b,
Mgll, Minpp1, Mras, Mrc2, Mri1, Myl10, Mzb1, N4bp3, Nek2, Nicol1, Ninj1, Npr2, Nsun2, Orai1, P2rx4, Pabpc4, Padi4, Pcp4l1, Pgr, Pim3, Pklr, Pls1, Pou2af1, Ppif, Ppm1g,
Ppp2r2b, Prkaa2, Prss34, Prss50, Ptges3, Rasgrp1, Rasl11a, Rbpms2, Reep6, Reg2, Reln, Rexo2, Rfk, Rftn1, Rhag, Rhd, Rmnd5b, Rpl13-ps6, Rpl34, Rps4l, Sac3d1, Sapcd2, Sdc1, Sel1l, Sephs2,
Serp1, Sh3tc2, Shisa8, Shisa9, Slc13a2, Slc16a1, Slc16a12, Slc19a2, Slc1a4, Slc22a17, Slc25a21, Slc35d3, Slc38a5, Slc3a2, Slc7a5, Smoc1, Socs2, Sox18, Sox8, Sphk1, Spon1, Spon2, Sptb, Srm, Srp9,
Ston2, Sycp1, Thbs1, Tinagl1, Tlcd4, Tmed2, Tmem121b, Tmem47, Tmie, Tmod1, Tnfrsf17, Trim10, Trpc6, Tsen54, Tsnax, Tspan13, Tspan8, Txndc5, Uba5, Unc5a, Upf3a, Vegfa, Wnt10a, Xbp1, Znrf3

Study: GSE96758
